Organism: Homo sapiens
Source: Enrichr library LINCS L1000 Chem Pert
Set type: genes differentially expressed after treatment with a drug or compound
Resource: https://clue.io/

Up-regulated or higher (47):
- ADGRB1 (adhesion G protein-coupled receptor B1)
- AFM (afamin)
- ANGPT2 (angiopoietin 2)
- APEH (acylaminoacyl-peptide hydrolase)
- ARMH3 (armadillo like helical domain containing 3)
- ASIC2 (acid sensing ion channel subunit 2)
- ATF4 (activating transcription factor 4)
- B4GALT3 (beta-1,4-galactosyltransferase 3)
- BAHD1 (bromo adjacent homology domain containing 1)
- BCAS3 (BCAS3 microtubule associated cell migration factor)
- BEND5 (BEN domain containing 5)
- BLNK (B cell linker)
- BLOC1S1 (biogenesis of lysosomal organelles complex 1 subunit 1)
- BTBD7 (BTB domain containing 7)
- C2orf68 (chromosome 2 open reading frame 68)
- CASKIN2 (CASK interacting protein 2)
- CASP10 (caspase 10)
- CCNH (cyclin H)
- CHRNA2 (cholinergic receptor nicotinic alpha 2 subunit)
- CLDN7 (claudin 7)
- CLN3 (CLN3 lysosomal/endosomal transmembrane protein, battenin)
- CTRB2 (chymotrypsinogen B2)
- DCTD (dCMP deaminase)
- DDX10 (DEAD-box helicase 10)
- DHRS12 (dehydrogenase/reductase 12)
- EBF2 (EBF transcription factor 2)
- ERAP1 (endoplasmic reticulum aminopeptidase 1)
- GNL3L (G protein nucleolar 3 like)
- GPATCH8 (G-patch domain containing 8)
- HEMK1 (HemK methyltransferase 1, mitochondrial release factors N(5)-glutamine)
- IGHM (immunoglobulin heavy constant mu)
- ITIH3 (inter-alpha-trypsin inhibitor heavy chain 3)
- KANSL1L (KAT8 regulatory NSL complex subunit 1 like)
- KCNJ12 (potassium inwardly rectifying channel subfamily J member 12)
- PATZ1 (POZ/BTB and AT hook containing zinc finger 1)
- PGRMC1 (progesterone receptor membrane component 1)
- PKP3 (plakophilin 3)
- POU5F1P4 (POU class 5 homeobox 1 pseudogene 4)
- PSMB8 (proteasome 20S subunit beta 8)
- PTK2B (protein tyrosine kinase 2 beta)
- RPL4 (ribosomal protein L4)
- SPACA9 (sperm acrosome associated 9)
- TBC1D31 (TBC1 domain family member 31)
- TERF2IP (TERF2 interacting protein)
- UTP25 (UTP25 small subunit processome component)
- VIPAS39 (VPS33B interacting protein, apical-basolateral polarity regulator, spe-39 homolog)
- WASHC3 (WASH complex subunit 3)

Down-regulated or lower (39):
ASAP3, ATP1B1, ATP2B2, BNIP3, CBFA2T2, CCDC33, CCDC40, CDC14B, COX7C, CTSD, CXCR5, DPF2, EPOR, HUNK, HUS1, ID3, ID4, IDS, IFT81, ITSN1, KAT8, KLHL22, LPAR2, LRP10, MICALL1,
NPR2, NPTN, NR4A3, OR10J1, PDIA5, PPP1R14B, RFPL2, SLC29A1, SMYD3, TBPL1, TCF12, TCFL5, TRAM2, TRPM3

Set: CPC013 HCC515 6H-BRD-K76236182-10.0
